GSE182680,GSE182683 7 V 1 DEXAMETHASONE HUMAN
Homo sapiens, Enrichr library RummaGEO DrugPerturbations 2025

Study: GSE182680, GSE182683
Set type: genes differentially expressed after treatment with a drug or compound
Resource: https://rummageo.com/

Up-regulated or higher (834):
PRDM1, NCOA4, BBS2, BMF, TRIM44, GPA33, RASA3, PGPEP1, PLSCR3, BCAS3, TBCD, RPL37, CTSF, CASP8, IL17RA, NCSTN, CYP2U1, RAB37, RPL30, RETREG3, SLC46A3, MARCHF6, RNF213, DYRK1B, SMIM29,
RCAN1, ZNF75D, ZNFX1, MAP3K5, HIPK1, NFATC1, PRKCQ, ZMAT3, EXOC7, GRN, EXOC4, WASL, CEP104, TRIM32, BEX2, MOAP1, PACSIN1, TMEM35B, NCOA3, CD79A, CD69, MSL2, JAM3, ATM, ITIH4,
RHBDD1, SOX4, RPL13A, LAX1, MTA3, SPEG, MYO1G, ADAMTS6, SPTY2D1, IKZF1, TTPAL, ADAMTS17, BLTP1, KDM4A, FBLN2, DSCAM, KDM5D, ARID5B, PTPRC, TRIM5, AVL9, AAK1, SLC35H1, GRAMD4, SLC35E2B,
YOD1, CD72, VGLL4, PHC1, CD8B, LUZP1, ITK, SOS2, MSI2, GALNT6, SLC39A7, RABGAP1L, SLC18B1, DDX17, GALNT10, COL6A1, RAP1GAP2, PSD4, BCL9L, UGP2, GM2A, EIF4B, CAMKK1, SYTL3, TRAM2,
TSPAN5, PABPC1, ATP8B2, MRAS, PIGV, SIDT2, OSER1, IGBP1, ADAD2, TECPR2, NBR1, VPS39, OGA, PRKCB, TMC6, PDCD4, MAPK11, KCNN4, CCDC69, CYTH1, KIF3C, EGLN1, APOL3, CD244, RAB11FIP4,
ERC1, PRKCA, TADA2B, ITGA6, SMARCD3, SPOCK2, NLGN4X, LMNB2, VPS26B, UBE2H, RRAGA, TIRAP, GPR157, ARHGEF18, RAG2, NSMF, P2RX1, NHLRC1, IQGAP2, YEATS2, IFT20, GRAP2, SLC29A3, SEL1L, RPL4,
AGPAT3, PIK3CG, AQP3, LMTK1, NCK2, ITM2C, DENND11, ZNF862, GALNT12, ENTPD4, MMAB, SQOR, MFAP2, SLC44A2, CCNDBP1, UBXN11, PLCH2, SLC17A5, SNX20, OSBPL5, PCNX2, ATP8A2, UNC13D, DSCAML1, EIF3F,
TUBA4A, ITGAL, IL7R, ZKSCAN7, GSTK1, SERINC1, CDV3, GCHFR, THEMIS, ARHGEF11, NDRG1, RIMBP3, STAT6, SETX, GNG2, TCF7, CTNNB1, BTN3A2, KATNAL1, SEPSECS, ST3GAL6, REST, MBTD1, HOMEZ, PITRM1,
SFTPA2, CCDC88C, SLC33A2, VAV2, OAZ2, NPAS2, ETS1, DYNC1H1, MFSD6, PPM1L, KAT2B, NIPAL3, LTA4H, DLGAP4, ST6GAL1, C15orf62, PXDN, ADGRE5, INTS6L, RPS6KA1, CDK6, ATOSA, TAPBPL, ARHGAP30, MOCS1,
ACAA1, LASP1, SRP14, FGD3, CD4, TBKBP1, KRT18, ABLIM1, ASXL2, CR2, GRINA, DCLK3, RGCC, ZNF585B, SEPTIN9, SAMTOR, BIVM, ATXN7L3B, SNX9, KCTD21, GRAMD2B, RPRD2, ANO3, POMT1, NIPSNAP1,
NCKAP1L, ATP2A3, FUCA1, HKDC1, GIGYF2, AMIGO1, KDM4B, SERPINB8, CCR9, FLII, GLCE, PIK3C2B, SYNGAP1, SLA2, TGFBR2, FOXB1, TMEM164, RNF215, CD48, SPON2, AGO4, ITGAE, NLRP1, WDR37, PVRIG,
CHMP2A, AACS, VAV1, MTMR3, TBC1D2, SCRN2, MTMR1, PRG2, COL20A1, MX2, BTG1, BTG2, FAM8A1, ARRDC1, YPEL1, OS9, TRAF3IP3, VCPIP1, TOM1L2, MBTPS1, RIMS3, USP53, WBP1L, SLC6A6, SEC24C,
GLCCI1, KCTD10, ZBED6, TMT1A, FAM120B, KLF9, CHPF, AGO1, FNBP1, IFT80, DGKA, DHRS7, CFTR, DIPK1A, FCMR, H6PD, TRAF3IP2, RC3H1, LPXN, FMO5, PDK3, JAK1, CREB3L2, NR1D2, GSK3B,
FBXL20, ZNF641, TLR9, HELZ, GORASP1, LMTK3, VPS13D, ATRN, KANSL1, MAVS, SUSD4, AUH, CD53, MAP3K9, PGBDF, CCR5, THBS3, CARD11, PHACTR3, TSC22D1, TMEM63A, PCSK1N, ZNF3, ALDH5A1, CUX1,
EVI2B, MZB1, NOL9, TULP4, DELE1, GPD1L, OLFM2, ARHGEF6, SSH2, SNX14, ZYX, IPCEF1, EOMES, ADAR, MGAT5, PLEKHA2, LRBA, PRR5, MKRN1, GAL3ST1, ANKRD17, HNRNPA1, ZNF740, CCDC78, TRAPPC10,
FBN1, S100A4, LAPTM5, BIRC3, ASCC1, RNF146, TMED10, GNPTAB, CAMK1D, UBASH3A, PLD2, SPRED2, KLF13, ARL6IP5, KDM5A, SYNE1, RIMBP3C, CD44, NR1D1, SKIC3, CCNG2, PLEC, DOCK2, ETV5, EPHA1,
REV3L, MAP2K3, SCRN1, KIAA0513, AFAP1L2, TRIM71, ZNF469, TBC1D10A, ALOX5AP, TOB1, SUPT6H, RPS6KA2, BCL2L11, KREMEN1, BORCS6, MVB12B, TNIK, AREL1, CDC42EP3, PNRC1, SLC25A44, TRPM2, ERCC5, EPHX2, TNRC6C,
MACF1, PARVG, LPIN1, ZBED4, GSR, ACYP2, PGM2L1, BFSP2, NECTIN1, NBEAL2, DNAJB2, LPIN2, SLC25A45, CD7, INPPL1, WDR7, HLA-F, C20orf202, TCP11L2, KDM7A, LMBR1L, HBP1, GCSAM, FKBP5, PGGHG,
CCR2, CTC1, OXA1L, JMY, CHMP1B, GIMAP6, TNXB, PTK2B, CREBRF, SRSF8, LGALS8, AMPD3, RHOBTB3, PLCH1, GOLGA4, ABCD4, CD59, PRKAR2A, RPL3, SLC26A2, DAAM2, CERS4, CCDC88B, ARB2A, EIF3H,
MARF1, TRANK1, RESF1, TAGAP, TPRG1L, P2RX5, ATG2B, DCAF5, ATP2B4, NHLRC4, PODXL, BAG3, SYNRG, GOLGA7B, PALM2AKAP2, MTURN, SYTL1, SMAP2, PFKFB2, ZC3HAV1, ARID5A, ZNF81, STAT2, TSC22D3, YPEL2,
POU2F2, MSL3, PAQR8, DSTYK, CHI3L2, UBASH3B, APOBR, RUNX2, ATP6V0E2, DUSP10, HDAC7, SLC6A20, KDM6B, TNFRSF14, RPS4Y2, DPEP1, GLUL, MAPKAPK2, DUSP6, STX16, CNPY4, CPOX, VPS8, EVI2A, ATXN1,
PLIN3, NOTCH2, JUP, MICAL1, VPS16, BIRC2, LEF1, FA2H, PTPN12, ERAP2, TRIM8, CHD6, SP100, CD37, IL21R, KIF1B, AKAP13, WBP1, GABARAPL1, FOXO3, ERC2, ANXA11, TMSB10, PIK3IP1, TAF8,
MAP1LC3B, MANBA, BMPR2, KCNAB2, ABCG1, KIF13B, RIPK4, SPATA13, TECPR1, EDEM2, NSD1, RTKN2, CARD6, FAM120AOS, TMC8, GPATCH3, ZSWIM4, SEMA4D, RIPOR2, IL16, KIAA1671, LDLRAD4, MBNL2, CCNL2, ANAPC16,
WDFY1, UBA7, QARS1, NFIL3, WNK2, PCMTD2, ERAP1, NADSYN1, SLC9A9, TSPYL1, CYTH4, CD2, SLC5A3, LRSAM1, ABCA3, PLXNB1, PSEN1, SEPTIN1, ZKSCAN1, BCL11B, BEND4, KCNA3, FMN1, APBB1, PALD1,
S100A10, DOCK11, ARHGEF3, RASSF2, ZKSCAN8, ALDH6A1, BIRC6, CASTOR1, RNF125, GLG1, ABTB1, MXD4, ATMIN, TENM1, GALNT15, STIM1, CORO2A, MYCBP2, ASB7, EFCAB14, WIPF1, TSHZ3, USP9X, ATP6V0A1, ICAM3,
TMEM131L, SAMD12, DENND1C, FOS, UTRN, VPS13C, SNX29, PCSK7, TOX2, PEX5, CHFR, RHOF, PTCH1, TPT1, CHD7, PNKD, CLSTN3, APH1B, ZNF496, NEK9, NOTCH3, PLCXD2, KLHL24, ABCC5, YPEL5,
ISG20, HS3ST3B1, RAMAC, SH3BP5, SZT2, DNMT3A, NPC2, CAMLG, BCL6, SH3GL3, CRTAC1, LYST, SKAP1, SEC14L2, DTX1, NFKBIA, EGR1, MINDY1, ZNF281, TAGLN, HMG20A, MYO15B, KDM5B, SIDT1, PPARA,
DENND2D, ACD, PIK3R5, IGSF3, STK17B, GOLGB1, JARID2, MOB3C, SNX19, SCARB2, SLCO1A2, DYSF, SH2D3C, SMIM3, ABRACL, COL16A1, PBXIP1, CDC42SE1, FGFR1, CCDC146, RNF185, PDPR, IFFO2, CYFIP2, RBMS2,
EXD2, CORO1C, MYRF, RNMT, IGF2R, CELF2, TRIB2, TRPV2, NR3C1, DAB2IP, ARMC12, SFRP5, ARHGEF7, STING1, USF3, SC5D, HERPUD2, DNAJC4, WASHC2A, RO60, AKNA, BCKDHA, CALCOCO1, CIAO3, ZFPM1,
TBL1X, IP6K2, CAMK2D, FAM167A, PTPRM, CYTH3, BAIAP2, RCSD1, FAM32A, RBM38, RIC1, ZFP36L2, RGPD1, KHNYN, SELPLG, SRGN, BDH2, PLCB2, EPG5, SMPD3, MIA3, ATP7A, P2RY8, CASP9, BRWD3,
MOGAT1, DENND6B, SPRING1, SERINC3, NAV1, CHRNA3, PPP1R9B, MYO1B, HEATR5B, SIPA1L1, GLYAT, RBM43, ABHD2, TRIM41, ANXA6, TAC4, RGS14, ACAD10, DHX57, GLRX, VAV3, RGS3, ATP6V0D1, ZKSCAN5, TMEM127,
TMEM150A, HLA-E, RORC, EYA3, HEXA, MON1B, NUAK1, SCGB1D1, TAMALIN, RBM5, CD84, ABR, FCGBP, ARHGAP26, MVP, CD52, CXorf38, TNRC6B, TSPAN17, EIF3L, ZSCAN30, ABAT, AGAP2, IQSEC1, PLEKHF1,
USP20, WDTC1, HID1, HECA, PLEKHB1, MCC, DDIT4, SLFN5, ANK2, DECR1, MYO1A, BPTF, CAMSAP3, CROCC, STAU2, ARSG, ERRFI1, SYNJ2BP-COX16, CFAP300, TRARG1, PLXND1, SERPINB1, ZNF518B, RASAL1, CLIC6,
ANO9, LRP10, GREB1, NR4A1, PARP4, HCLS1, FAM171A1, PTGDR2, MLC1

Down-regulated or lower (1422):
AARS1 AASDHPPT ABCE1 ABT1 ACAA2 ACADM ACBD5 ACBD6 ACOT7 ACSL6 ACTL6A ACY3 ADCY9 ADIPOR1 ADRB1 ADSL ADSS2 AFF1 AFG1L AGO2 AHCTF1 AHCYL1 AHNAK AHSA1 AIMP1
AIMP2 AIRIM AK1 AK2 AK6 AKIP1 AKT3 ALG5 ALG8 ALKBH1 ALYREF ANAPC1 ANAPC4 ANAPC5 ANAPC7 ANKRD28 ANKRD36B ANKRD40 ANLN ANP32B ANP32E ANXA1 ANXA7 AOAH AP3M2
APBB2 APLN APLP1 APLP2 APOO APP APTX ARF6 ARHGAP11A ARHGAP19 ARHGAP21 ARHGEF10 ARL17B ARL6IP6 ARMC10 ARPC5L ARPP19 ARRDC4 ASAP2 ASF1A ASPHD1 ASS1 ATAD2 ATAD5 ATF3
ATF4 ATF5 ATG3 ATIC ATL2 ATP13A3 ATP1B3 ATP23 ATP2A2 ATP5F1B ATP5F1C ATP5IF1 ATP5MC1 ATP5MF ATP5MGL ATP6V0B ATP6V1B2 ATP6V1G1 ATPAF1 ATPSCKMT ATXN10 ATXN2L AUNIP AURKA B3GALNT2
BAG2 BAG4 BARD1 BARX2 BAZ1A BAZ1B BCCIP BCL11A BCL2 BIRC5 BLM BMP10 BMS1 BOLA2-SMG1P6 BOLA3 BRCA1 BRCA2 BRI3BP BRIP1 BRIX1 BTBD3 BTG3 BUB1 BUB3 BUD23
BUD31 BYSL C12orf57 C12orf75 C17orf58 C1GALT1 C1QBP C4orf46 C5orf34 CA8 CACYBP CALB2 CALR CALU CANX CARD18 CASP2 CASP7 CBFB CBX5 CCDC138 CCDC14 CCDC15 CCDC34 CCDC59
CCDC66 CCHCR1 CCNA2 CCNB1 CCNB1IP1 CCNB2 CCND3 CCNE2 CCNJ CCP110 CCR8 CCT2 CCT3 CCT4 CCT5 CCT6A CCT7 CCT8 CD1B CD82 CD83 CDC123 CDC23 CDC25A CDC45
CDC6 CDC7 CDC73 CDCA2 CDCA3 CDCA4 CDCA5 CDCA7 CDCA7L CDK1 CDK2 CDK2AP1 CDK4 CDPF1 CDR2 CEBPG CEBPZ CENPA CENPH CENPI CENPN CENPO CENPU CENPW CENPX
CEP128 CEP135 CEP170 CEP20 CEP41 CEP43 CEP55 CEP76 CFAP20 CFAP46 CFDP1 CHAC1 CHAC2 CHAF1A CHAF1B CHAMP1 CHCHD1 CHCHD2 CHCHD3 CHCHD4 CHEK1 CHN1 CHORDC1 CHRAC1 CHSY1
CHUK CIAO2A CIAO2B CIP2A CIROZ CISD2 CKAP2L CKLF CKS1B CLDN12 CLEC2D CLIC1 CLIC4 CLPX CLSPN CMSS1 CNBP CNIH4 CNOT9 COA1 COA7 COASY COG2 COL19A1 COMMD10
COMMD3-BMI1 COPRS COPS3 COPS6 COQ5 COX5A CPAP CPSF6 CREBZF CRIM1 CRLF3 CRTAP CRY1 CS CSE1L CSNK2A2 CSPP1 CTDSPL CTDSPL2 CTNNAL1 CTPS1 CTSG CYB5A CYB5B CYB5R4
CYB5R5 CYCS CYP1A2 CYP1B1 CYRIB CYSLTR2 DARS2 DBF4 DBNDD2 DCK DCLRE1B DCTPP1 DDIAS DDIT3 DDX1 DDX11 DDX18 DDX39A DDX39B DDX3X DDX46 DDX47 DDX55 DDX56 DEK
DENR DEPDC1 DESI2 DGKH DHFR DHX33 DHX35 DHX9 DIAPH3 DIMT1 DIS3L DKC1 DLAT DLGAP3 DNA2 DNAJA1 DNAJA2 DNAJB11 DNAJC2 DNAJC5 DNAJC7 DNAJC8 DNAJC9 DNTT DONSON
DPY19L2 DPYSL2 DR1 DSCC1 DSN1 DTL DTYMK DUT DYNC1LI1 DYNLL1 DYRK4 E2F3 E2F6 E2F7 E2F8 EARS2 EBNA1BP2 ECM1 ECT2 EDRF1 EEF1E1 EIF1 EIF1AY EIF2AK2 EIF2B3
EIF2S1 EIF2S2 EIF3A EIF3D EIF3J EIF3M EIF4A1 EIF4A3 EIF4E EIF4G2 EIF4H EIF5 EIF5AL1 ELAVL1 ENAH ENO1 ENO2 ENOPH1 ERH ERI2 ERLIN1 ESCO2 ESD ESF1 ETF1
ETV6 EWSR1 EXD3 EXO1 EXOSC8 EXOSC9 EZH2 EZR FABP5 FAF1 FAM161A FAM20B FAM216A FAM3C FAN1 FANCA FANCI FANCL FAR1 FARSB FBL FBXO22 FBXO45 FBXO5 FDFT1
FDPS FEN1 FERRY3 FHL2 FIGNL1 FIRRM FKBP14 FKBP4 FLOT1 FMC1-LUC7L2 FNBP4 FOXM1 FRG1 FRMD4A FSBP FTH1 FTL FUBP1 FXYD6-FXYD2 GABPB1 GADD45GIP1 GAPDH GARS1 GART GBE1
GCH1 GCLM GEMIN6 GEN1 GFPT1 GGA2 GGCT GIMAP5 GIN1 GINS1 GINS2 GINS3 GJD3 GK GK5 GLO1 GLRB GLRX3 GMFB GMNN GMPS GNB1 GNB4 GNG4 GNG5
GNL2 GNL3 GOLPH3 GOPC GOT2 GPATCH4 GPN1 GPN3 GPR3 GRB2 GRID1 GRK3 GRPEL1 GRPEL2 GRSF1 GSTO1 GTF2A1 GTF2E2 GTF2F2 GTF2H2C GTF2H3 GTF3A GTPBP4 H1-2 H2AZ1
H2AZ2 H2BC21 H2BC9 H3-3B HAT1 HAUS1 HAUS2 HAUS8 HAX1 HCCS HCN3 HDAC1 HDAC2 HDAC9 HDGFL3 HELLS HERC5 HIF1A HIGD1A HINT1 HJURP HMGA2 HMGB1 HMGB2 HMGCR
HMGCS1 HMGN1 HMGN2 HMGN5 HMGXB4 HNRNPA2B1 HNRNPA3 HNRNPAB HNRNPC HNRNPD HNRNPF HNRNPH1 HNRNPH3 HNRNPK HNRNPL HNRNPM HNRNPR HNRNPU HPRT1 HPS4 HS2ST1 HSP90AA1 HSP90AB1 HSP90B1 HSPA14
HSPA5 HSPA8 HSPA9 HSPD1 HSPE1 HSPH1 HTATSF1 IARS1 IARS2 ICMT ICOS ID2 IDH3A IDI1 IER3 IER3IP1 IFIT3 IFRD1 IFT22 IFT25 IFTAP IGFBP4 IGLL1 IGSF10 IL26
IL31RA ILF2 IMPDH2 INO80C IPO11 IPO5 IQCB1 IQGAP3 IRF1 IRX5 ISM1 ISOC1 ITGA1 ITGB1 ITGB1BP1 ITGB3BP ITPRIPL1 JADE1 JADE2 JADE3 JDP2 JPT2 KANSL1 KANSL2 KARS1
KCMF1 KCNH1 KCNMB1 KCTD9 KDELR2 KHDC4 KHDRBS1 KIF11 KIF15 KIF23 KIF2C KIF5B KIN KLF10 KLHL15 KLHL23 KLHL8 KMT2A KMT5A KNOP1 KNSTRN KNTC1 KPNA1 KPNB1 LACTB2
LAP3 LARP4 LARP4B LBR LCORL LDHA LDLR LEO1 LHFPL5 LILRB2 LIMS1 LIN9 LMAN1 LMNB1 LOC102724023 LONRF1 LRIF1 LRP11 LRP12 LRP8 LRPPRC LRR1 LRRC28 LRRC42 LRRC59
LSM12 LSM3 LTV1 LY6G5B LYAR LZTFL1 LZTS1 MACIR MACROH2A1 MAD2L1 MAGOHB MAGT1 MAK16 MAMDC4 MANF MAP3K20 MAP4K4 MAP7D3 MAPDA MAPK6 MAPK9 MAPRE1 MARCHF1 MARS1 MARVELD1
MASTL MAT2A MBD4 MBOAT2 MBTPS2 MCM10 MCM3 MCM4 MCM6 MCM7 MCM8 MCMBP MCPH1 MCUB MCUR1 MEA1 MED12L MED20 MED27 MELK METAP2 METTL1 MFAP4 MICB MID1IP1
MIS18A MIX23 MKRN2 MLH1 MLLT10 MLLT11 MLXIPL MMADHC MMGT1 MMS22L MNAT1 MND1 MOB4 MORF4L1 MORF4L2 MPHOSPH10 MPV17L MROH8 MRPL11 MRPL15 MRPL18 MRPL20 MRPL21 MRPL3 MRPL35
MRPL37 MRPL39 MRPL40 MRPL47 MRPL48 MRPL51 MRPL52 MRPL57 MRPL58 MRPS15 MRPS35 MRPS5 MRTO4 MSH2 MSH6 MTAP MTBP MTDH MTFR2 MTHFD1 MTHFD1L MTHFD2 MTRR MTX2 MUSK
MYB MYBL1 MYBL2 MYL12B MYO19 MZT1 NAA15 NAA25 NAA50 NAB1 NAB2 NABP2 NAE1 NAMPT NANOS1 NANP NAPG NARS1 NASP NAT8 NCAPD3 NCAPG NCAPG2 NCAPH NCAPH2
NDC1 NDC80 NDST3 NDUFA6 NDUFA9 NDUFAB1 NDUFAF2 NDUFAF4 NDUFAF6 NDUFS3 NDUFS4 NDUFV2 NEB NECTIN3 NEDD1 NEDD4 NEIL3 NEK7 NEMP1 NETO2 NF1 NFATC2IP NFE2L2 NFU1 NFYA
NGDN NGRN NHLRC2 NIBAN1 NIF3L1 NIP7 NIPSNAP3A NME1 NMT1 NOL10 NOL11 NOL4L NOL7 NOLC1 NOM1 NOP14 NOP56 NOP58 NOPCHAP1 NOSTRIN NPIPB13 NPIPB2 NPIPB5 NPIPB9 NPM1
NPR2 NQO1 NQO2 NR2C2AP NRARP NRDC NSD2 NSFL1C NSUN2 NT5C2 NTAN1 NUCB2 NUCKS1 NUDC NUDCD1 NUDCD2 NUDT15 NUDT21 NUDT5 NUDT8 NUF2 NUP107 NUP153 NUP155 NUP160
NUP188 NUP205 NUP35 NUP43 NUP54 NUP58 NUP88 NUP93 NUS1 NUSAP1 NUTF2 ODAD2 OGFOD1 OIP5 OLA1 OLFM3 ORC3 ORC6 OSTM1 OXCT1 PA2G4 PABIR2 PABPN1L PAICS PALS2
PANK1 PAPOLA PARL PARP2 PBK PBRM1 PCBP2 PCDHB11 PCGF5 PCGF6 PCLAF PCNA PDCD2L PDCL3 PDGFC PDHA1 PDIA4 PDIA6 PDP2 PELO PFDN2 PGAM4 PGK1 PHB1 PHF10
PHF5A PHGDH PHIP PHLPP2 PHPT1 PHTF2 PI4K2B PIAS3 PIGU PIGW PIGX PIH1D1 PIP4P2 PITPNA PKN2 PKP1 PLCB1 PLCXD1 PLK4 PLOD2 PLPBP PLS1 PLSCR1 PM20D2 PMAIP1
PMEPA1 PNN PNO1 PNPT1 POC1A POGLUT3 POLA1 POLA2 POLD3 POLE POLE2 POLE3 POLK POLR1A POLR1E POLR2C POLR2D POLR3F POLR3G POLR3K POMP POTEB3 POU2F1 POU3F2 PPA1
PPIA PPIE PPIL1 PPM1A PPM1E PPP1CC PPP1R8 PPP2CA PPP3R1 PPP4R1 PPP4R3A PPP6C PPY PQBP1 PRC1 PRDX1 PRDX3 PRELID3B PRIM1 PRKDC PRMT1 PRMT5 PRPF3 PRPF38B PRPF40A
PRPS1L1 PRPS2 PRR11 PRTFDC1 PRXL2A PSAT1 PSIP1 PSMA1 PSMA2 PSMA3 PSMA4 PSMA5 PSMA6 PSMA7 PSMB1 PSMB2 PSMB3 PSMB7 PSMC1 PSMC2 PSMC3 PSMC3IP PSMC5 PSMC6 PSMD1
PSMD11 PSMD12 PSMD13 PSMD14 PSMD7 PSMD8 PSME1 PSME2 PSMG1 PSPH PSTPIP2 PTCD3 PTGES3 PTMA PTPDC1 PTPN14 PTPN2 PTPN6 PTPRK PTS PUDP PUM3 PUS7 PWP1 PXYLP1
PYCR1 QTRT2 RAB11A RAB23 RAB28 RAB33B RABL3 RACGAP1 RAD18 RAD21 RAD23A RAD23B RAD51 RAD51AP1 RAD51C RAD52 RAD54B RAD54L RAG1 RAI1 RALA RAN RANBP1 RANBP9 RB1
RBBP4 RBBP7 RBFA RBL1 RBM17 RBM25 RBM28 RBMX2 RBX1 RCC1 RCL1 RCOR1 REXO5 RFC2 RFC3 RFC4 RFC5 RFT1 RFWD3 RFX8 RGMA RGS16 RHEB RHOU RIOK1
RIOX2 RLIG1 RNASE1 RNASEH1 RNASEH2A RNASEH2B RNF138 RNF5 RNPS1 RPA3 RPF1 RPF2 RPGR RPGRIP1L RPIA RPL35 RPL7L1 RPN1 RPN2 RPP30 RPRD1A RPRD1B RRAD RRM1 RRM2
RRN3 RRP12 RRP36 RRP9 RSL24D1 RTCA RTN3 RTRAF RUFY1 RUMY1 RUNX1 RUVBL1 RWDD4 S100PBP SAAL1 SACM1L SAP30 SARS1 SASS6 SATB1 SAV1 SAXO6 SBDS SCAF4 SCCPDH
SCD SCEL SCML2 SDC2 SDC4 SDE2 SDHB SEC11C SECISBP2 SEH1L SELENOF SELENOI SELENOK SELENOT SELL SENP1 SEPHS1 SEPTIN11 SEPTIN2 SEPTIN6 SERBP1 SET SETD3 SF3A3 SF3B3
SFMBT2 SFXN4 SGO1 SHCBP1 SHMT1 SHMT2 SHQ1 SHROOM3 SIMC1 SINHCAF SIRT1 SKA1 SKA2 SKA3 SLBP SLC19A1 SLC20A1 SLC25A15 SLC25A17 SLC25A19 SLC25A21 SLC25A32 SLC25A40 SLC30A6 SLC35B1
SLC36A3 SLC39A8 SLC3A2 SLC40A1 SLC43A2 SLC43A3 SLC5A6 SLC6A12 SLC6A9 SLC7A1 SLC7A11 SLF2 SLFN11 SLIRP SLTM SMAD2 SMC1A SMC3 SMC4 SMU1 SNAPC1 SNRNP27 SNRNP40 SNRNP48 SNRPA1
SNRPB SNRPC SNRPD2 SNRPD3 SNRPF SNU13 SNW1 SNX5 SOAT2 SOD1 SOD2 SOX5 SP3 SPAG5 SPC25 SPDL1 SREK1 SRGAP2C SRMS SRP72 SRPK1 SRRM1 SRRM5 SRSF1 SRSF10
SRSF2 SRSF3 SRSF4 SRSF7 SS18L1 SSBP2 SSR3 SSRP1 SSX2IP ST13 ST3GAL4 STAG2 STARD3NL STARD4 STIP1 STK17A STK24 STK39 STMN1 STOML2 STRBP STS STT3A SUDS3 SUMO2
SUPT16H SUPT4H1 SUV39H2 SUZ12 SWAP70 SYNC SYNCRIP SYNE2 TACC1 TADA2A TAF15 TAF1A TAF2 TAF3 TAF4 TAF5 TAGLN2 TANC1 TARDBP TARS1 TASOR2 TBCA TBL2 TBP TBX1
TBX18 TCEAL9 TCERG1 TCF19 TCHP TCP1 TDG TENT4A TEX19 TEX30 TFDP1 TFRC THOC1 THSD7A THUMPD2 TICRR TIMCC TIMM10 TIMM17A TIMM23 TIMM23B TIMM44 TIMM9 TMC7 TMED2
TMEM106C TMEM138 TMEM158 TMEM170A TMEM18 TMEM181 TMEM183A TMEM278 TMEM38B TMEM79 TMEM97 TMPO TMSB4X TNFAIP3 TOMM20 TOMM22 TOMM5 TOMM70 TOPBP1 TPD52 TPI1 TPM3 TPX2 TRA2A TRDMT1
TRIAP1 TRIB1 TRIM37 TRIP13 TRMT6 TRPM1 TRPM3 TRUB1 TSG101 TSHR TSR1 TTC27 TTF1 TTF2 TUBA1B TUBGCP3 TUBGCP4 TXN2 TXNDC5 TXNL4A TXNRD1 TYMS U2AF1 U2SURP UBA2
UBE2A UBE2C UBE2D2 UBE2I UBE2K UBE2T UBQLN1 UBR7 UBXN2A UFD1 UMPS UNG UQCC2 UQCRC2 UQCRQ URB2 USP1 USP14 USP18 USP37 USP39 USP49 UTP11 UTP18 UTP20
UTP4 UXT VANGL1 VBP1 VDAC1 VDAC2 VEGFA VKORC1L1 VLDLR VPS29 VPS35 VRK1 VTA1 VTI1B WASF1 WBP11 WDHD1 WDR4 WDR43 WDR62 WDR74 WDR75 WDR76 WDR77 WEE1
WT1 WTAP XAF1 XPNPEP2 XPO1 XPO4 XPO5 XPOT XRCC2 XRCC3 XRCC6 XTBD1 XYLB YARS1 YBX1 YEATS4 YRDC YWHAE YWHAH YWHAQ YY1 ZBTB2 ZC3H12D ZC3HAV1L ZCCHC8
ZCRB1 ZEB1 ZEB2 ZFP36L1 ZFP91 ZFR ZGRF1 ZMPSTE24 ZMYND19 ZNF280C ZNF326 ZNF331 ZNF367 ZNF410 ZNF423 ZNF471 ZNF519 ZNF544 ZNF594 ZNF700 ZNRF2 ZWINT
